RPL7
Homo sapiens, CM4AI KOLF21J CRISPRi Gene Perturbation Atlas, Harmonizome

Up-regulated genes (12):
BEX5, DRAXIN, ITM2A, KCNB2, LOC124904942, LRRC2, NEDD4, RBM48, RHNO1, SNX4, SPIN3, TTC7A
